# alvespimycin-4437

Organism: Homo sapiens
Source: Harmonizome dataset CMAP Signatures of Differentially Expressed Genes for Small Molecules
Set type: small molecule perturbation
Association: gene-small molecule associations by differential expression of gene following small molecule perturbation
Measurement: gene expression by microarray

Increased expression (97):
DGKE, PDZD2, IL7R, ZNF384, ABCA1, WDR33, EPB41L1, FGF4, IGSF6, HRH3, CACFD1, SLC6A20, ABL2, CACNB1, OSGIN1, ARG2, KLK13, TEF, AKAP9, EDN1, COL3A1, LCK, PTPRN2, ATG10, PSG4,
PATZ1, SERPINH1, CROCC, SLC17A7, C22orf46P, CPEB1, HSPB1, ICOSLG, APOE, GCNT3, HSPA6, GP6, CEACAM7, COL4A6, DNAJC4, MC2R, KRT17, NPY6RP, KEL, DNAJB4, RAI2, ERG28, OXTR, EDRF1, MAPRE2,
HPS1, FAXDC2, DNAJA1, ARMCX4, REEP2, RFX2, OXCT2, KIF1A, P4HA2, RFPL2, CHRNA2, ITPK1, ENOX2, FGF6, SCAND2P, HOPX, ARRB1, ADCY7, KRT6A, ANGPT4, HSPB8, TSC2, WHRN, PLD1, NF1,
TGM2, TGFB2, MDFI, SLAMF7, CCND2, LRRFIP1, HSPA4L, HSPA1A, MORN1, USP22, RGS12, RGS4, KMO, GP5, HSPH1, GABARAPL1, CD300C, PPP1R37, SYNPO, HCN2, DNAJB1, LOXL2

Decreased expression (100):
- ACTG2 (actin gamma 2, smooth muscle)
- ADAM23 (ADAM metallopeptidase domain 23)
- ADGRB2 (adhesion G protein-coupled receptor B2)
- ALPK1 (alpha kinase 1)
- ANP32A-IT1 (ANP32A intronic transcript 1)
- AOC2 (amine oxidase copper containing 2)
- ATAD5 (ATPase family AAA domain containing 5)
- BAHCC1 (BAH domain and coiled-coil containing 1)
- BATF3 (basic leucine zipper ATF-like transcription factor 3)
- BMPR1B (bone morphogenetic protein receptor type 1B)
- BRIP1 (BRCA1 interacting DNA helicase 1)
- C1orf105 (chromosome 1 open reading frame 105)
- C1orf56 (chromosome 1 open reading frame 56)
- C1QTNF3 (C1q and TNF related 3)
- C1S (complement C1s)
- C3 (complement C3)
- CABYR (calcium binding tyrosine phosphorylation regulated)
- CCNE1 (cyclin E1)
- CCNE2 (cyclin E2)
- CCNO (cyclin O)
- CDH7 (cadherin 7)
- CEP295 (centrosomal protein 295)
- CHAC1 (ChaC glutathione specific gamma-glutamylcyclotransferase 1)
- COL9A2 (collagen type IX alpha 2 chain)
- CSTF3 (cleavage stimulation factor subunit 3)
- CUZD1 (CUB and zona pellucida like domains 1)
- CWF19L1 (CWF19 like cell cycle control factor 1)
- DDN (dendrin)
- DLK2 (delta like non-canonical Notch ligand 2)
- DTL (denticleless E3 ubiquitin protein ligase adapter)
- E2F8 (E2F transcription factor 8)
- EDIL3 (EGF like and discoidin domains 3)
- EFNA3 (ephrin A3)
- FBRS (fibrosin)
- FBXL15 (F-box and leucine rich repeat protein 15)
- GJC1 (gap junction protein gamma 1)
- GLB1L2 (galactosidase beta 1 like 2)
- GPR3 (G protein-coupled receptor 3)
- GTF2A1 (general transcription factor IIA subunit 1)
- H4C3 (H4 clustered histone 3)
- HAS2 (hyaluronan synthase 2)
- HLA-DMA (major histocompatibility complex, class II, DM alpha)
- HOXA10 (homeobox A10)
- HOXA4 (homeobox A4)
- HOXA7 (homeobox A7)
- HOXC10 (homeobox C10)
- ID1 (inhibitor of DNA binding 1)
- IL6 (interleukin 6)
- INCENP (inner centromere protein)
- KDM4D (lysine demethylase 4D)
- KIRREL1 (kirre like nephrin family adhesion molecule 1)
- KLK7 (kallikrein related peptidase 7)
- MCM10 (minichromosome maintenance 10 replication initiation factor)
- MMRN2 (multimerin 2)
- MOCS3 (molybdenum cofactor synthesis 3)
- MRNIP (MRN complex interacting protein)
- MTCP1 (mature T cell proliferation 1)
- MUC3A (mucin 3A, cell surface associated)
- NCALD (neurocalcin delta)
- NHERF1 (NHERF family PDZ scaffold protein 1)
- NOL10 (nucleolar protein 10)
- NT5M (5',3'-nucleotidase, mitochondrial)
- ODF2 (outer dense fiber of sperm tails 2)
- OTUB2 (OTU deubiquitinase, ubiquitin aldehyde binding 2)
- PACC1 (proton activated chloride channel 1)
- PAFAH2 (platelet activating factor acetylhydrolase 2)
- PAQR6 (progestin and adipoQ receptor family member 6)
- PFKFB4 (6-phosphofructo-2-kinase/fructose-2,6-biphosphatase 4)
- PLA1A (phospholipase A1 member A)
- PLEKHB1 (pleckstrin homology domain containing B1)
- PRR15L (proline rich 15 like)
- PTPRH (protein tyrosine phosphatase receptor type H)
- RHPN1-AS1 (RHPN1 antisense RNA 1)
- RNF122 (ring finger protein 122)
- SCARA3 (scavenger receptor class A member 3)
- SCGB2A2 (secretoglobin family 2A member 2)
- SERPINB3 (serpin family B member 3)
- SH2D2A (SH2 domain containing 2A)
- SLC22A14 (solute carrier family 22 member 14)
- SLC3A1 (solute carrier family 3 member 1)
- SMO (smoothened, frizzled class receptor)
- SUV39H2 (SUV39H2 histone lysine methyltransferase)
- TBC1D8B (TBC1 domain family member 8B)
- TEDC2 (tubulin epsilon and delta complex 2)
- THRB (thyroid hormone receptor beta)
- TLR1 (toll like receptor 1)
- TRIM9 (tripartite motif containing 9)
- TUBA3C (tubulin alpha 3c)
- UBQLN4 (ubiquilin 4)
- VASH1 (vasohibin 1)
- WDR25 (WD repeat domain 25)
- XRCC2 (X-ray repair cross complementing 2)
- XRCC3 (X-ray repair cross complementing 3)
- ZBED8 (zinc finger BED-type containing 8)
- ZBTB25 (zinc finger and BTB domain containing 25)
- ZC2HC1C (zinc finger C2HC-type containing 1C)
- ZNF232 (zinc finger protein 232)
- ZNF492 (zinc finger protein 492)
- ZNF573 (zinc finger protein 573)
- ZXDC (ZXD family zinc finger C)
